Organism: Rattus norvegicus
Source: Enrichr library DrugMatrix
Set type: genes differentially expressed in rat or human cells and tissues after a compound
Resource: https://ntp.niehs.nih.gov/drugmatrix/

Up-regulated or higher (284):
Cox8b, Mgat3, Zfand6, Hand1, Dlc1, Fkbp1a, Egr1, Tsen34, Bag3, Mob4, Pcmtd2, Bpgm, Tsc22d3, Rps19, Ifrd1, Ndufb8, Wbp1l, Spop, Tns1, Baat, Ckm, Pnrc1, Slco2b1, Sod2, Vps51,
Acat1, Swi5, Wls, Rsad2, Acta1, Id3, Plbd1, Pla2g5, Pgam1, Ankrd10, Plac8, Cav1, Ppp2ca, Eif4a1, Atp2b1, Il2rg, Rnf10, Khk, Rbm10, Tfrc, Mkrn1, Rtl8a, Tubb4b, Ing4, PMF31,
Gja1, Sub1, Dennd2b, Nlgn2, Srsf5, Desi2, Slu7, Xirp1, Spink8, Dennd5a, Mknk1, Bri3, Chst10, Rheb, Alas1, Mfn2, Hadh, Scmh1, Auh, Rock2, Chchd3, Coq10a, Vamp4, Eif2s3, Pabir1,
Zfp36l1, Kcnt1, Rgs2, Mrpl42, Hspb6, Hmga2, Ltbp4, Pkdcc, Rpl39, Mrps18b, Cxxc5, Snx2, Zfp36, Cert1, Tnfaip1, Dynll1, Clk3, Abra, Ube2g2, Tmem212, Brd2, Sdcbp, Tcea3, Ppp1r3c, RGD1561181,
S100a9, Ctnnal1, Creg1, Ghdc, Ncln, Myl3, Arid2, Dhrs7c, Tbca, Obscn, Btg2, Clic2, Top1, Snx3, Eif5b-ps1, St3gal5, Rps20, Ndufb11, Gpat4, Sik1, Mpc1, Per1, Cavin1, Scn7a, Adamts1,
Pdlim3, Lhfpl6, Gda, Araf, Slc6a8, Amhr2, Dusp7, Glod5, Ccdc141, Sert1, Rxrg, Hrg, Med1, Usp2, Ppp4r3a, Nme1, Acp6, Npy, Adprhl1, Sdf4, Vegfa, Igfbp3, Schip1, Depp1, Pola2,
Tmcc2, Hmgcs1, Hdac5, Ndufa5, Ndufb2, Arf4, Nptxr, Slc25a4, Rps15, Stard7, Mrpl43, Cebpd, Fam162a, Rd3l, Fos, Mxd4, Park7, Atf3, Casq1, Msl1, Akt1, Dapk1, Capn15, HIST1H4B, Ndufb5,
Lmod2, RT1-Da, Ipo7, Ybx3, Slc35f5, Prdx1, Psma4, Snrpel1, Ctbp1, Pecr, Tjp1, Kmt2b, Tob2, Morc3, Ackr3, Ier2, Banf1, Plat, Eif4e2, Tpm4, Ap1s2, Rnpep, Trappc13, Samm50, Tnni3k,
Rai14, Ubr5, Ppp2r5c, Gem, Popdc2, Src, Klf4, Tpt1, Hspe1, Rnasek, Cox7a2l, Rps8, Ccnt2, Armcx3, Tyrobp, Mlip, Laptm4b, Dram2, Zbtb7a, Mmrn2, Mdh1, Kdelr2, Smpd1, Scn4a, Hacd1,
Ldhb, Esam, Stmp1, Enc1, Txnip, Pcbp1, Slc38a2, Dusp8, Klc1, St3gal6, Myadm, Tmem65, Rpl23, Agpat1, Psmb10, Phlda1, Mmp2, Ndel1, Foxa3, Esd, Acta2, Id1, Tacr1, LOC100910973, Cd53,
Tagln2, Cryab, Prph, Bsg, Sh2b1, Csrp3, Xpo7, Junb, Zfp189, Plk2, Penk, Hcfc1r1, Adora3, Alas2, Rrad, Fmc1, HIAT1, Akt2, Cyp51, Plxnb1, Col4a1, Pggt1b, Pde4dip, Bckdhb, Mrps30,
Baz1b, Cdc42ep3, Cs, Rhoc, Dusp5, Rab11a, Mrpl18, Slc25a25, Maf1

Down-regulated or lower (316):
Ugp2, Ets2, Hadhb, Selenop, Pgk1, Wsb2, Ccnd2, Unc119, P4hb, Fth1, Nnt, Prps1, Acot9, Slc25a3, Pmpca, Rpl29, Hspb7, Tfam, Hbs1l, Jun, Plcg1, Atp5f1a, Use1, Cd36, Dab2ip,
Cops9, Mims1, Rab11fip5, Xpo1, Rbis, Atp5po, Cavin3, Ndufb7, Akr1a1, Pcca, Ldha, Wdr13, Pnpla2, Klf9, Ube2b, Ndufs7, Plec, Smc1a, Tmem80, Kmt5a, Rps3a, Ldhal1, Cisd1, Cul3, Etfb,
Cox5a, Cd63, Tnfsf12, Acads, Phospho1, Gdi2, Cycs, Ubl3, Atp6v1c1, Entpd4, Atp5f1d, Hspa5, Tmem134, Rnps1, Mrps11, Coa5, LOC690109, Nit1, Rbpms2, Rhot1, Acss2, Rangrf, Sgcb, Slc4a3, Mrpl16,
Suclg1, Sdhb, Ivd, Tie1, Ptpa, Clpx, Lias, Psma5, Tmpo, Tmem14c, Pdk2, Echs1, Gask1b, Eln, Pole4, Hmgn1, Trim72, Higd2a, Abcb6, Guk1, Btf3, Hspa8, Prdx2, Ss18, Scoc,
Ldb3, Atp5mc2, Ift43, Psma6, Plaa, Mtmr6, Glul, Ndufb10, Txndc15, Sae1, Fitm1, Mrpl15, Cxcl12, Mdh2, Gadd45gip1, Mag, Hddc3, Csde1, Trio, Arhgap21, Bzw1, Gbe1, Gypc, Macrod1, Mrfap1,
Irf2bpl, Msl3, Cpt1b, Mrps7, Eif4e, Son, Dcxr, Pacsin2, Mrps16, Manbal, Tprg1l, Cox17, Nisch, Amfr, Cavin2, Fbxw5, Acsl1, Rps10, Pacc1, Rab11b, Itga7, Atp5mc3, Csnk1d, Stk10, Mat2b,
Mylk3, Eif2s1, Osbp, Rpl10, Nfib, Apoe, Ibsp, Erap1, Pklr, Nap1l4, Nudt18, Acadvl, Itm2c, Egln1, Pdp1, Vps29, Sorbs2, Mrpl45, Ca14, Tmem38a, Uqcrh, Pgap6, Mycbp2, Hopx, Marchf6,
Vim, Hk1, Bola3, Ptgr2, Sparc, Acot13, Fhl2, Ppp1r18, Tgm2, Akr1b1, Pts, Ndufa10l1, C1h11orf58, Hspb8, LOC100125365, Ucp2, Mrps35, Tmem126a, Pxmp4, Psma2, Rab29, Pitpnb, Selenow, Acaa2, Tpm1,
Mpdz, Sptbn1, Lamp2, Timm23, Atp5f1c, Rps17, Cstb, Ptgis, Eef2, Nudt4, Gabarap, Acadl, Rps11, Pfdn5, Lman1, Fat1, Dexi, Rpsa, Tmem147, Mrpl11, Anapc5, Uqcc2, Ikzf5, Retsat, Ntmt1,
Sod1, Fam111a, Trak2, Fbxo9, Casq2, Adamtsl4, Jtb, Folr1, Hrc, Sln, Tmem43, Clk4, Sdhd, Dus1l, Rack1, Iqsec2, Ubqln4, Lamtor2, Sh3bgr, Rpl6, Ccng1, Lcp1, Vps25, Cbr4, Rpl12,
Tmem50b, Timm21, Nudt3, Ndufa3, Ltap1, Htra3, Cops2, Psme1, Babam2, Gnb1, Mrps5, Dnajc15, S100a16, Htra1, Eef1b2, Atp5pb, Csrp1, Slc25a20, Cox6a2, Pdk1, Ube2z, Fabp4, Mrps24, Timm10, Mrps23,
Nomo1, Churc1, Lrrfip1, Obscn, Eci3, Arl6ip5, Klhl24, Bckdk, Atp1b1, Pmvk, Tnni3, Crat, Serf2, Ppp1r9b, Hltf, Myh11, LOC685548, Slc25a30, Copb2, Idh3g, Cox7b, Tagln, Mybpc3, Brox, Hhatl,
C18h18orf32, Mgp, Fbln2, Arhgef12, Atp5mc1, Hprt1, Nme2, Sparcl1, Cd1d1, Actn2, Clu, Ubxn6, Ankrd46, Tardbp, Dusp3, Tcp1

Set: Vecuronium Bromide-0.005 mg/kg in Saline-Rat-Heart-3d
